Organism: Homo sapiens
Source: Enrichr library RNAseq Automatic GEO Signatures Human
Set type: genes differentially expressed between conditions of a GEO RNA-seq study

Up-regulated or higher (250):
ABCA12, ABCC5, ABHD14B, ACADSB, ACSF3, ACTA2, AFAP1L1, AHI1, AMPD2, ANKRD27, ANKS6, ARC, ARFGEF3, ARRB1, ARRDC1, ASMTL, ATF3, ATG2B, B4GALT7, BAMBI, BLMH, BMP6, C10orf95, C11orf71, CA11,
CAMKMT, CARNMT1, CAVIN2, CCDC3, CCN3, CCND2, CD302, CDH2, CDIN1, CDK18, CES2, CFAP263, CHPT1, CIPC, CLDN1, CLPB, CNTN3, COL16A1, CPM, CPNE7, CTH, CUL9, CXADR, CYGB, CYP24A1,
DACH2, DDI2, DDX10, DEPDC7, DESI1, DFFB, DGAT2, DNAJC6, DPYSL3, DTWD1, DUSP2, ECPAS, EEF2K, EMC1, EML4, ENTPD5, EPOP, ESRP2, EXPH5, FAHD2A, FAM185A, FAM81A, FBXL4, FGD4, FIG4,
FRMD3, FRMPD2, FXR2, FZD4, FZD5, GALNT18, GIT1, GLB1L2, GLDC, GLS2, GNPDA1, GPD1L, GPR157, GPT2, GRAMD4, GRB10, GRHL3, GRN, HMGA1, HOMER1, HSPA12A, HSPA4L, IFT172, IGSF9, IL17D,
IL21R, ILDR2, IMPDH1, INPP5D, JAG2, JMY, KIF9, KLHL23, KLHL29, KLK8, LDB1, LETM1, LONP1, LPL, LRATD2, MBP, MDM2, MDN1, MLST8, MMP17, MMS19, MPP2, MRAS, MSTO1, MTHFD1L,
NBEAL2, NBPF26, NCKAP5, NCR3LG1, NECTIN4, NFKB2, NGFR, NIPAL4, NKX1-2, NOCT, NRP2, NSMF, NUMBL, OSBPL1A, OXCT1, PALS2, PARP10, PCCB, PDCD11, PDGFD, PDZRN3, PEX11A, PEX5, PIK3R3, PIM2,
PLCH1, PLD6, POLG, POLR1E, POLR3G, PPL, PPM1J, PPM1K, PXK, PXYLP1, QRFPR, QSOX2, RASEF, RBM28, RDH13, RGS16, RINL, RNF128, RP11-611O2.3, RP11-810K23.10, RP5-862P8.2, RRP1B, RSPH1, RTN4RL1, SCN4B,
SEL1L3, SELENOO, SH3BGRL2, SH3GL3, SHQ1, SLC19A2, SLC1A1, SLC1A3, SLC23A2, SLC25A10, SLC25A20, SLC25A23, SLC25A33, SLC27A2, SLC27A5, SLC2A13, SLC39A6, SLC43A2, SLC5A3, SLC7A2, SLCO4A1, SMARCD2, SMKR1, SORBS1, SORD,
SORD2P, SPATA13, SPATA18, SREBF1, SRXN1, STC2, STOM, STYX, SVEP1, SYBU, SYNGR2, SYT1, TAF4B, TARBP1, TBC1D14, TBC1D4, TFRC, TGFBRAP1, TIAM1, TIGD4, TKFC, TMEM161A, TMEM170B, TMEM231, TMEM33,
TMEM38A, TMT1B, TP53I3, TPD52, TRAP1, TRMT44, TRPA1, TSC22D3, TSPAN1, TSPYL1, TSPYL2, TUBAL3, TXNIP, TXNRD3, TYSND1, VASH2, VPS13A, WWC1, ZBTB44, ZDHHC9, ZNF229, ZNF446, ZNF607, ZNF664, ZNF704

Down-regulated or lower (250):
CEP112 NTN4 GCNT4 THBS1 KCNMA1 S100A11 DEPP1 PTHLH ADM RAB31 SEMA3C NIBAN1 STMN3 WNT5A AKR1C2 KRT15 PAPSS2 CAP2 LAPTM4A SCG5 MYBL2 PGRMC2 PRXL2C PIMREG F3
LMCD1 CHST15 TFCP2L1 CDH11 CPA4 KRT14 ANXA6 RAB27B C4orf46 MME PMP22 S100A9 TTLL7 CD24 TRPV3 SLC16A2 SLK CTSH LPAR1 SOAT1 SAMD9L ZFP36L1 TCF19 HMCN1 PXDC1
SNAI2 NFIL3 DIRC3 MAP1B DLL1 FLRT3 EFNB3 DRC11 MYLK C1orf21 SLC25A24 LARP6 HMGN2P5 UAP1L1 MAOA AMIGO2 MT-ATP8 GNG2 FAM114A1 MAPK6 OTUD1 PCDHA11 ODF2L COL5A2 CAMK4
LAMC2 FST SLC46A3 FOSL1 S100A10 ARL6IP5 DUSP4 PAG1 EFEMP1 PRKACB INSYN2B GJB2 HEPH PRMT8 FBLIM1 GPCPD1 IL33 VGLL3 SYNE2 GADD45B RPL39P3 MN1 ADGRF4 ANTXR2 JUN
TPBG CALM3 AC010970.2 HMGB3 ARMCX2 KLF11 EVA1A MT-ND4L TP63 KATNAL1 ITGA1 ATL1 ADAMTS6 SQOR ANXA5 SH3TC2 RRAGC TMSB4XP6 PDPN TMSB4X HPSE LTBP1 CLMP FKBP3 BCHE
INHBA ABCA1 ITGB6 PROS1 IGFBP3 AC009022.1 NREP SGCB SORBS3 EIF5A2 STMN1 MLPH PLAGL1 CENPI AKR1C1 ITGB1 CKAP2L RAI14 ANKRD36BP2 ROS1 AXL AC243587.1 IL1B FAP FKBP9
SLC20A1 MAGED1 GALNT6 IFI44L JAG1 CHCHD10 RTKN2 L1CAM SDC1 PLEKHO1 NPAS2 CARD6 ZNF860 ENDOD1 TFPI2 C3orf52 VPS26A CKAP4 MAP2K6 PHLDB2 TNNT1 SCML1 CYBRD1 CD86 TUBB3
HIF1A PRSS23 MCTP1 TWSG1 C1R SMC4 LPXN SERPINE1 AFAP1L2 BASP1 LHFPL6 AKAP12 TM4SF1 LAMA3 H2BC14 ATP1B1 HMGN2 SCRN1 NRP1 TMEM98 FABP4 CDC20 NRSN2 SLITRK6 POSTN
AIDA PPDPF LNPK SERPINE2 SPOCD1 PCDHB12 TIMP2 SLC8A1 CPT1A SMARCA1 IL1R1 HTRA1 SERPINA1 TRIP10 ITGA6 SH3BGRL3 LOX FGFBP1 SPSB1 MAMDC2 CAMK2N1 SMAGP RTN4 NTM MAN1A1
GCLM CSTB S100A8 ZNF322P1 PLAU NME4 HERPUD1 SLC39A10 SLC44A1 PDP1 TGFBI FBXO32 ARMCX1 MTSS1 FOXA2 FBN1 ARL4C CYP27C1 SEPHS1 ELK3 ITM2C DKK3 ALOX15B EXTL2 C1S

Set: Oncogenic Myc Dependency Spliceosome GSE66182 3
Study: GSE66182
